Organism: Homo sapiens
Source: Enrichr library HDSigDB Human 2021
Set type: gene signatures collected for Huntington's disease research
Resource: https://www.hdinhd.org/

Genes (227):
PNISR, CAMK2A, ANO4, DZANK1, RIMKLB, NR3C1, GPX3, LSAMP, RGS17, KLHDC10, ADAMTS16, STARD9, FBLIM1, TDRD7, SGIP1, MEG3, WSCD2, ARHGAP12, CLMP, HM13, CACNA1G, PPP1R9A, RMDN3, CBLN4, DOCK3,
WNT4, RSRC1, PLEKHA2, FAR1, TSC22D1, ROCK1, ANXA2, RET, SRSF7, SLC4A10, UNC13B, KLF6, SPON1, HS3ST2, KIAA0753, RSRP1, FAM174B, ZZEF1, AKAP12, PTPRT, SIRPB1, PTPRO, ANKRD13D, LONRF2, ZNF711,
GPR155, KIF13A, CSPP1, ADAM19, PNMA2, RCAN2, ZMAT1, ZNF503, SEC62, LXN, CNTNAP5, TRMT9B, RELN, GABRB3, PAXBP1, CCDC85A, L1CAM, B3GALT1, ARX, TMEM191C, RPL30, ZDHHC14, SLC36A4, CACNA1D, MINAR1,
VTN, LRRTM2, ZNRF2, CHIC1, ZC3H7A, ATP2C1, SNAP25, ZNF25, ATP11A, GRP, SCN9A, TM4SF1, ZBTB4, SHH, MEGF11, CLSTN2, SYN3, TMEM191B, IMPACT, ENTPD4, FIRRE, HSD17B11, ETNK1, JAKMIP2, FREM2,
TUB, PRP4K, COL25A1, AMY2A, CCSER1, FADS3, DUBR, ATP11B, NELL2, MALAT1, TSHZ3, HNRNPA2B1, SNCG, AAK1, AMY1A, NRBP2, HSPA12A, DNAJC6, SIRPA, ARMCX3, MLF1, CAVIN2, BNIP2, PHKA1, HTR2C,
FGF13, ADAMTS12, NTN1, FOXA1, CFP, FAM181B, TOX2, NEK7, PFKP, RBM26, ACAA2, MARCHF8, TRO, PCNX1, KCP, FRMD4B, TRH, ZNF667, MVB12B, FAM217B, PTCHD1, SHISA9, NCAM1, DLK1, NTM,
RNPC3, HERC3, CACNA1B, TTLL7, NELL1, FAM241A, RFX4, ACOT9, PCLO, DOCK4, NWD2, GABRA2, USP32, IRS4, ZDHHC2, ABLIM1, ATP8A1, CD47, SIRPG, HSPA4L, TENT5A, RIT2, USP6, SH3BP4, ARFGEF2,
SNHG11, ZNF207, KCNC2, HDAC9, BTBD3, VAT1L, MAP4, REV3L, SACS, SPSB1, KIF5A, LRRTM1, MGAT4A, CCNL2, TPD52, NFAT5, SLC8A1, MAGEL2, CDKL2, SEMA4D, E2F6, SCLT1, DOCK11, DHTKD1, CORIN,
TMEM74, LRRTM3, PRKG2, ANXA2P2, ARHGEF3, DPP10, DIRAS2, AMY2B, ARFGEF3, PRR14L, GLS, SEMA4F, PTPRZ1, CNIH3, EEA1, ANKRD6, GAS5, ABCG4, AMY1B, AMY1C, ZDHHC22, DMXL2, ADRA2A, TBC1D23, PKD2L1,
BTRC, LCA5

Gene list: Caudal Serotonergic Neuron-Enriched Genes PMID20071532
Study: PMID:20071532
